# MAP4K4 knockdown 96h HCC515

Organism: Homo sapiens
Source: Enrichr library L1000 Kinase and GPCR Perturbations
Set type: genes differentially expressed after knockdown, knockout, mutation or overexpression of the named gene
Resource: https://clue.io/

Up-regulated or higher (300):
ABCA2, ABCC5, ABCD1, ABO, AGAP2, AGBL3, AGRP, AKAP11, AKAP5, AKIRIN2-AS1, ALPI, ANKRD26, ANP32CP, AP4E1, APBB1, ARHGEF38, ASB4, ASCL2, ASXL1, ATP6AP2, BAIAP2L2, BPESC1, BTN2A3P, C14orf93, CADM4,
CAPN10, CATR1, CBLB, CCAR2, CCDC106, CCDC144A, CCDC28B, CCDC85B, CCZ1, CDADC1, CDK5R1, CDKL5, CEBPB, CHRNA4, CHRNB4, CNTLN, CNTN6, COL8A1, COQ8B, CPLANE2, CRH, CROCC, CROCCP3, CSNK1G1, CTSZ,
DCAF6, DDAH1, DDO, DELEC1, DHRS12, DIAPH3, DIS3, DNAJB12, DNAJC4, DOP1A, DPY19L1P1, DUS2, DUX4L8, DYNC2I1, ELP6, EN2, EPB41L5, ERC2-IT1, ETV2, EXOC6B, EXOSC1, EXTL1, FAM120C, FAM182A, FAM182B,
FAM215A, FASN, FBXO4, FETUB, FGF8, FLJ21369, FOXB1, FOXD3, FOXL1, FZD9, GABRA6, GABRQ, GALK2, GALR2, GARNL3, GCM1, GH2, GLP2R, GLRA2, GNAT1, GNL3LP1, GON4L, GPR32, GRIK4, GRM1,
GTPBP10, H2BC15, HAND2, HCG9, HCRTR1, HESX1, HIKESHI, HLA-DRB6, HOXA6, HOXD12, HRH2, HSD3B1, HTR7P1, IFNW1, IL21R, IL36R, INSRR, IRS4, ITGB1, JAK3, KAT2A, KCNJ13, KCNK13, KCNQ4, KIF25-AS1,
KLF12, KLHL35, KLHL36, KRT18, LAMB4, LAMC3, LARGE1, LARP4B, LFNG, LGALS13, LINC00472, LINC00474, LINC00588, LOC100093698, LOC100130354, LOC100131532, LOC100287590, LOC100294145, LOC145678, LOC57399, LRFN3, LRIT1, MAST1, MBOAT2, MED14,
MEGF8, MEOX2, MGAT1, MGAT3, MIA2, MICOS10P1, MLNR, MPC2, MTMR8, MTSS2, MUSK, MVD, MYCBP2, MYEF2, MYH13, MYO7A, MYRF, MZF1, NCLN, NDUFAF5, NEUROD4, NEUROG2, NF1, NIPAL3, NMUR1,
NOL10, NPAS1, NPBWR2, NR2C1, NUFIP1, OCM2, OPRL1, OR10H2, OR1A2, OR2J2, OR2W1, OTOF, PADI4, PBOV1, PCDHA2, PDCD2, PDCD6, PDE6C, PDX1, PFDN4, PHF3, PIK3C2G, PIP4K2B, PIWIL1, PKLR,
PKNOX1, PKP4, PLA2R1, PLSCR2, PMS2P4, PODXL2, POU1F1, POU3F3, PPARA, PPARD, PPY2P, PRDM11, PRDM8, PREX2, PROC, PSKH1, PTGS2, RAB35, RANBP1, RASSF8, RAVER2, RAX, RBP3, RPL26, RPL7,
RXFP3, SCARB1, SCNN1D, SERGEF, SGF29, SH3GL1, SHH, SIGLEC8, SIK2, SLC6A7, SLC9A5, SLCO5A1, SNTB2, SOX1, SP3P, SPATA1, SPATA31C2, SPICE1, SSTR5, SSX7, STX2, SYCE1L, TAPT1, TBR1, TECTA,
TEX12, TGFB2, THAP3, THAP9, TIGD6, TIMP1, TLL1, TLL2, TMEM80, TMEM8B, TNFSF12, TNXB, TRAP1, TRIB3, TRPC3, TRPC4, TRPC5, TRPC7, TTC38, TTTY2, TXLNG, UBE2D1, UBTF, ULK2, USP49,
VHL, VIM, VPS53, VWA7, WDR59, XRCC4, ZFP2, ZHX3, ZMYND8, ZNF157, ZNF221, ZNF224, ZNF234, ZNF362, ZNF391, ZNF407, ZNF442, ZNF471, ZNF484, ZNF613, ZNF667, ZNF771, ZNF80, ZNF821, ZXDB

Down-regulated or lower (300):
AAGAB, ABCB9, ABCD4, ACO2, ACRV1, ACVR1B, ADAM20, ADAM30, ADCY1, ADM, ADRB3, AGFG2, AKAP3, AKAP4, AMHR2, AOC2, APPBP2, ARHGAP1, ARHGEF15, ARMC7, ARSF, ASIC3, ATG10, ATG13, ATP5PO,
AZGP1P1, B3GALT5, BBS4, BEST1, BRCA1, BTBD7, BTRC, C14ORF56, CACNA1I, CARD14, CASC3, CCDC30, CCDC33, CCDC9, CCR6, CCT8, CD300C, CDC25C, CDCA8, CETN1, CFAP74, CGGBP1, CHD8, CHRNB3, CIAO1,
CIB2, CNGB3, CNPPD1, COG7, COPS7A, COQ4, COQ7, CPA2, CRKL, CTC1, CTNNA1, CTRC, CTRL, CYCS, CYLC1, CYP2A7, DCAF11, DCAF15, DDX47, DHRS7, DHX32, DIAPH2-AS1, DKFZP434A062, DNAJC16, DPF2,
DTNA, DUOX1, DYRK1A, EEF1A1, EEF1G, EFR3B, EGR4, EML2, ENTPD7, ERCC4, EXOSC7, FAF2, FASTK, FKBP4, FLJ20712, FOXN1, FRMD8, FSCN3, GABRR2, GEMIN7, GFER, GMEB1, GOLGA1, GP6, GPATCH4,
GPATCH8, GPD2, GPR107, GPR39, GPR50, GRIN2B, GRIN2C, GUCA1B, HACL2, HCG4B, HDAC11, HGH1, HJURP, HLA-DOA, HOXB13, HS3ST3B1, HTR1E, HTR6, IFNA10, IFT122, IGHG1, IKZF2, IL1RAPL1, IL5RA, ING4,
INO80D, INPP1, INS, KCND1, KCNJ5, KDM3B, KDM4A, KDM4D, KIAA0586, KIF15, KIF5A, KLHDC2, KRT36, KRT9, LAMA1, LGI2, LMAN1L, LOC100506571, LOC202181, LOC282997, LOC647070, LRRC8E, LRTM1, LSM6, LTK,
LUZP4, LYPLA2P1, LYZL6, MAGEC2, MAP3K14, MATN1, MC3R, MIR600HG, MLF2, MOGAT2, MPV17, MS4A5, MT4, MTF1, MTMR10, MTNR1A, MTNR1B, MUC8, MUL1, MUS81, MYH15, NCAPH2, NDUFA9, NEIL3, NFKBIB,
NFYA, NHERF4, NIF3L1, NOL12, NOS1, NPPA, NRAS, NSD3, NUP188, OCLM, OR1F2P, OR2S2, OR52A1, OR5I1, OR7A17, OR7C1, PACC1, PCDH1, PCSK7, PDE4DIP, PEX16, PHF20L1, PIK3C3, PLA2G10, PLAAT2,
PLEKHA8P1, PNLIPRP1, POLDIP3, POLR2A, POU6F1, PRKAG2, PRPS1L1, PRRC2A, PSMC3IP, PSME2, RABIF, RALB, RBM4B, RBMXL2, RECQL4, REG1CP, RFPL2, RGR, RMND5B, RND3, RPL23A, RPL27, RPL7A, RPLP1, RPS10,
RPS13, RPS15, RPS18, RPS19, RPS23, RPS29, RPS4X, RRN3P1, RTN2, SCN7A, SCNN1G, SEC14L3, SECISBP2, SETD4, SFT2D2, SH2B1, SHC3, SLC22A14, SLITRK2, SMPD3, SNRNP200, SPRY4, ST3GAL6, STEAP1B, SUGP2,
SZT2, TAAR5, TBL1Y, TBX4, TBX6, TEX28, TFDP3, THTPA, TIMELESS, TIMM8A, TMCO1, TMEM127, TNPO2, TNR, TOE1, TOMM70, TOX4, TPMT, TPT1, TRAIP, TRAPPC14, TRIM26, TTF1, TUBA8, TUBBP5,
UBE3A, UBR4, ULBP1, ULK4, USP19, USP5, VPS16, VPS26C, VPS28, VPS33B, WDCP, WDR4, WDR55, ZBTB39, ZC3H3, ZC3H7B, ZIC4, ZKSCAN5, ZNF24, ZNF280A, ZNF280B, ZNF384, ZNF44, ZNF510, ZSCAN32
